CPC001 HA1E 24H-oxindole i-10.0
Homo sapiens, Enrichr library LINCS L1000 Chem Pert

Set type: genes differentially expressed after treatment with a drug or compound
Resource: https://clue.io/

Up-regulated or higher (28):
- ITGA2 (integrin subunit alpha 2)
- DAPK1 (death associated protein kinase 1)
- MLEC (malectin)
- PARM1 (prostate androgen-regulated mucin-like protein 1)
- HSPA13 (heat shock protein family A (Hsp70) member 13)
- C2CD2L (C2CD2 like)
- CRB1 (crumbs cell polarity complex component 1)
- GMFB (glia maturation factor beta)
- BICD2 (BICD cargo adaptor 2)
- INTS9 (integrator complex subunit 9)
- DDR2 (discoidin domain receptor tyrosine kinase 2)
- PGAM1 (phosphoglycerate mutase 1)
- CDH3 (cadherin 3)
- PPP1R7 (protein phosphatase 1 regulatory subunit 7)
- KRIT1 (KRIT1 ankyrin repeat containing)
- ARHGAP12 (Rho GTPase activating protein 12)
- ASRGL1 (asparaginase and isoaspartyl peptidase 1)
- CHAC1 (ChaC glutathione specific gamma-glutamylcyclotransferase 1)
- RPA2 (replication protein A2)
- TNFRSF4 (TNF receptor superfamily member 4)
- NFKBIE (NFKB inhibitor epsilon)
- APOF (apolipoprotein F)
- ARSD (arylsulfatase D)
- S100A13 (S100 calcium binding protein A13)
- CD93 (CD93 molecule)
- YME1L1 (YME1 like 1 ATPase)
- IFT122 (intraflagellar transport 122)
- ECEL1 (endothelin converting enzyme like 1)

Down-regulated or lower (36):
GGCX ARPP19 ABCG1 PPP1R17 B4GALT7 KCNMA1 CLDN7 PRKAR1A DOK4 PPIG CIB2 HOXB8 ITGB5 ARHGAP35 APOE DYNLL1 TBC1D9 ASMT ATP6V0C ANK1 ABCA5 GAPDH ITGB6 DHRS2 PRKAR1B
LINC01565 ACSBG1 TMEM109 HCN2 WDR26 AP1M2 DSCR4 ACOX1 AGA ITFG1 HHEX
